Organism: Homo sapiens
Source: Harmonizome dataset Tahoe Therapeutics Tahoe 100M Perturbation Atlas
Set type: drug perturbation
Association: gene-drug perturbation associations by differential expression of gene following drug perturbation
Measurement: gene expression by RNA-seq

Increased expression (100):
- PM20D1 (peptidase M20 domain containing 1)
- GDA (guanine deaminase)
- CDH11 (cadherin 11)
- COL8A1 (collagen type VIII alpha 1 chain)
- GRAMD1B (GRAM domain containing 1B)
- TRIO (trio Rho guanine nucleotide exchange factor)
- ZEB2 (zinc finger E-box binding homeobox 2)
- TXNRD1 (thioredoxin reductase 1)
- PDLIM5 (PDZ and LIM domain 5)
- HERC4 (HECT and RLD domain containing E3 ubiquitin protein ligase 4)
- COL4A5 (collagen type IV alpha 5 chain)
- SRGAP1 (SLIT-ROBO Rho GTPase activating protein 1)
- SLC39A8 (solute carrier family 39 member 8)
- DST (dystonin)
- COL5A2 (collagen type V alpha 2 chain)
- FMNL2 (formin like 2)
- ESYT2 (extended synaptotagmin 2)
- SAMD4A (sterile alpha motif domain containing 4A)
- ABL2 (ABL proto-oncogene 2, non-receptor tyrosine kinase)
- KYNU (kynureninase)
- DCBLD2 (discoidin, CUB and LCCL domain containing 2)
- DOCK4 (dedicator of cytokinesis 4)
- CD109 (CD109 molecule)
- PITPNC1 (phosphatidylinositol transfer protein cytoplasmic 1)
- FNDC3A (fibronectin type III domain containing 3A)
- SPOCK1 (SPARC (osteonectin), cwcv and kazal like domains proteoglycan 1)
- PPFIBP1 (PPFIB scaffold protein 1)
- NAMPT (nicotinamide phosphoribosyltransferase)
- SLC7A11 (solute carrier family 7 member 11)
- ELL2 (elongation factor for RNA polymerase II 2)
- EPB41L3 (erythrocyte membrane protein band 4.1 like 3)
- AKAP13 (A-kinase anchoring protein 13)
- CRIM1 (cysteine rich transmembrane BMP regulator 1)
- SPAG9 (sperm associated antigen 9)
- RTN4 (reticulon 4)
- NR3C1 (nuclear receptor subfamily 3 group C member 1)
- SH3KBP1 (SH3 domain containing kinase binding protein 1)
- RASSF8 (Ras association domain family member 8)
- PTEN (phosphatase and tensin homolog)
- TNFAIP3 (TNF alpha induced protein 3)
- RAB3B (RAB3B, member RAS oncogene family)
- COL4A6 (collagen type IV alpha 6 chain)
- DOCK5 (dedicator of cytokinesis 5)
- JMJD1C (jumonji domain containing 1C)
- BCAR3 (BCAR3 adaptor protein, NSP family member)
- PRRC2C (proline rich coiled-coil 2C)
- SRPK2 (SRSF protein kinase 2)
- RBM39 (RNA binding motif protein 39)
- NPAS2 (neuronal PAS domain protein 2)
- TGFBR1 (transforming growth factor beta receptor 1)
- CTIF (cap binding complex dependent translation initiation factor)
- ARHGAP29 (Rho GTPase activating protein 29)
- RAPGEF2 (Rap guanine nucleotide exchange factor 2)
- KDM6A (lysine demethylase 6A)
- RERE (arginine-glutamic acid dipeptide repeats)
- ZFC3H1 (zinc finger C3H1-type containing)
- NEK7 (NIMA related kinase 7)
- ANKRD17 (ankyrin repeat domain 17)
- WDR43 (WD repeat domain 43)
- EZR (ezrin)
- NF1 (neurofibromin 1)
- CTNNA1 (catenin alpha 1)
- AGTPBP1 (ATP/GTP binding carboxypeptidase 1)
- KMT2C (lysine methyltransferase 2C)
- GALNT2 (polypeptide N-acetylgalactosaminyltransferase 2)
- VMP1 (vacuole membrane protein 1)
- ANKRD28 (ankyrin repeat domain 28)
- SLC2A13 (solute carrier family 2 member 13)
- CDC42BPA (CDC42 binding protein kinase alpha)
- ITPRID2 (ITPR interacting domain containing 2)
- TBC1D8 (TBC1 domain family member 8)
- P3H2 (prolyl 3-hydroxylase 2)
- SLC7A2 (solute carrier family 7 member 2)
- CSGALNACT1 (chondroitin sulfate N-acetylgalactosaminyltransferase 1)
- PHLDB2 (pleckstrin homology like domain family B member 2)
- ZBTB38 (zinc finger and BTB domain containing 38)
- ENAH (ENAH actin regulator)
- CSNK1A1 (casein kinase 1 alpha 1)
- MAP4K4 (mitogen-activated protein kinase kinase kinase kinase 4)
- RBM25 (RNA binding motif protein 25)
- CYP1B1 (cytochrome P450 family 1 subfamily B member 1)
- TNPO1 (transportin 1)
- OGA (O-GlcNAcase)
- CDK17 (cyclin dependent kinase 17)
- RBMS2 (RNA binding motif single stranded interacting protein 2)
- NT5C2 (5'-nucleotidase, cytosolic II)
- RICTOR (RPTOR independent companion of MTOR complex 2)
- FLNB (filamin B)
- RNF145 (ring finger protein 145)
- OSMR (oncostatin M receptor)
- DGKD (diacylglycerol kinase delta)
- PABPC1 (poly(A) binding protein cytoplasmic 1)
- KIF21A (kinesin family member 21A)
- PSME4 (proteasome activator subunit 4)
- RNF19A (ring finger protein 19A, RBR E3 ubiquitin protein ligase)
- MGST1 (microsomal glutathione S-transferase 1)
- GPRC5A (G protein-coupled receptor class C group 5 member A)
- ZNF638 (zinc finger protein 638)
- UGCG (UDP-glucose ceramide glucosyltransferase)
- LUC7L3 (LUC7 like 3 pre-mRNA splicing factor)

Decreased expression (100):
- GAPDH (glyceraldehyde-3-phosphate dehydrogenase)
- CD55 (CD55 molecule (Cromer blood group))
- PDE4D (phosphodiesterase 4D)
- VIM (vimentin)
- TPT1 (tumor protein, translationally-controlled 1)
- HSPA5 (heat shock protein family A (Hsp70) member 5)
- PCBP3 (poly(rC) binding protein 3)
- RPS6 (ribosomal protein S6)
- HSP90B1 (heat shock protein 90 beta family member 1)
- DPP10 (dipeptidyl peptidase like 10)
- TMSB10 (thymosin beta 10)
- NALF1 (NALCN channel auxiliary factor 1)
- RPLP1 (ribosomal protein lateral stalk subunit P1)
- PLCB1 (phospholipase C beta 1)
- PRKN (parkin RBR E3 ubiquitin protein ligase)
- RPL31 (ribosomal protein L31)
- ASPH (aspartate beta-hydroxylase)
- RPS8 (ribosomal protein S8)
- RPS24 (ribosomal protein S24)
- RPL35A (ribosomal protein L35a)
- PSD3 (pleckstrin and Sec7 domain containing 3)
- PDE3A (phosphodiesterase 3A)
- RAD51B (RAD51 paralog B)
- RPL37A (ribosomal protein L37a)
- CDH13 (cadherin 13)
- RPS12 (ribosomal protein S12)
- AUTS2 (activator of transcription and developmental regulator AUTS2)
- RPS23 (ribosomal protein S23)
- VCL (vinculin)
- IMMP2L (inner mitochondrial membrane peptidase subunit 2)
- RPL23 (ribosomal protein L23)
- RPL12 (ribosomal protein L12)
- LSAMP (limbic system associated membrane protein)
- RPS27A (ribosomal protein S27a)
- NCKAP5 (NCK associated protein 5)
- PTMA (prothymosin alpha)
- RACK1 (receptor for activated C kinase 1)
- RPL34 (ribosomal protein L34)
- SCD (stearoyl-CoA desaturase)
- ACTG1 (actin gamma 1)
- ENO1 (enolase 1)
- CADM2 (cell adhesion molecule 2)
- RPS29 (ribosomal protein S29)
- EFNA5 (ephrin A5)
- ATP1B3 (ATPase Na+/K+ transporting subunit beta 3)
- RPL9 (ribosomal protein L9)
- AGAP1 (ArfGAP with GTPase domain, ankyrin repeat and PH domain 1)
- EIF1 (eukaryotic translation initiation factor 1)
- RPL26 (ribosomal protein L26)
- RPL37 (ribosomal protein L37)
- RPL36A (ribosomal protein L36a)
- PYGL (glycogen phosphorylase L)
- RPS27 (ribosomal protein S27)
- RPL19 (ribosomal protein L19)
- ADGRD1 (adhesion G protein-coupled receptor D1)
- RPL38 (ribosomal protein L38)
- RPS19 (ribosomal protein S19)
- RPL7A (ribosomal protein L7a)
- ADARB2 (adenosine deaminase RNA specific B2 (inactive))
- RPL13A (ribosomal protein L13a)
- RPS4X (ribosomal protein S4 X-linked)
- RPS25 (ribosomal protein S25)
- RPS16 (ribosomal protein S16)
- LDHA (lactate dehydrogenase A)
- RPLP0 (ribosomal protein lateral stalk subunit P0)
- RPS3 (ribosomal protein S3)
- SERPINE2 (serpin family E member 2)
- RPL36 (ribosomal protein L36)
- FN1 (fibronectin 1)
- GLRX (glutaredoxin)
- RPS17 (ribosomal protein S17)
- GBE1 (1,4-alpha-glucan branching enzyme 1)
- NAP1L1 (nucleosome assembly protein 1 like 1)
- FTL (ferritin light chain)
- RPS13 (ribosomal protein S13)
- RPL35 (ribosomal protein L35)
- SQSTM1 (sequestosome 1)
- RPLP2 (ribosomal protein lateral stalk subunit P2)
- RPS14 (ribosomal protein S14)
- MT2A (metallothionein 2A)
- RPL4 (ribosomal protein L4)
- RPL27 (ribosomal protein L27)
- GNAS (GNAS complex locus)
- SOX6 (SRY-box transcription factor 6)
- PRELID2 (PRELI domain containing 2)
- PGK1 (phosphoglycerate kinase 1)
- LOC112694756 (uncharaterized LOC112694756)
- IGFBP3 (insulin like growth factor binding protein 3)
- SLCO1C1 (solute carrier organic anion transporter family member 1C1)
- RPS10 (ribosomal protein S10)
- RBMS3 (RNA binding motif single stranded interacting protein 3)
- PDIA3 (protein disulfide isomerase family A member 3)
- GLIS3 (GLIS family zinc finger 3)
- RPS2 (ribosomal protein S2)
- S100A10 (S100 calcium binding protein A10)
- CANX (calnexin)
- DYNC1H1 (dynein cytoplasmic 1 heavy chain 1)
- RPL11 (ribosomal protein L11)
- RPL32 (ribosomal protein L32)
- NACA (nascent polypeptide associated complex subunit alpha)

Set: Tofacitinib (citrate)_NCI-H460
Tofacitinib (citrate) perturbation in NCI-H460 cell line (Tahoe Therapeutics)
